# HPGDS-In1

Organism: Homo sapiens
Source: Harmonizome dataset DeepCoverMOA Drug Mechanisms of Action
Set type: drug perturbation
Association: gene-small molecule associations by differential expression of gene following small molecule perturbation
Measurement: protein expression by mass spectrometry

High expression (100):
ABHD2, LCORL, EFCAB7, CXXC5, SGSH, MFSD6, MAN2A2, MMACHC, MTSS2, H2AC21, NUS1, G2E3, SP100, SETD5, LYRM1, IRF2, MED8, C1orf50, CDC25B, DOLPP1, FNTB, FAM241A, ZBTB3, IQCJ-SCHIP1, GTSF1,
BCL2L12, ZNF689, POLR3K, ZDHHC18, ZNF217, RABAC1, MDP1, HPS1, SCARA3, CDR2, ZFX, TNFRSF21, BCL10, ZNF440, MED29, TMEM9, UNC13A, VCPKMT, JMJD8, KLK6, MRNIP, MSL3B, NPHP4, NES, HSPA12B,
DHRS13, CEP295, C2orf42, FAM8A1, ZNF335, TSPAN31, ATAD5, NEDD4, SH3TC1, CCDC97, DUSP6, PRKCG, IFT88, PHYKPL, FBXL3, TADA2B, TYSND1, NDUFA3, CBLC, KLF4, N4BP2L2, ROBO3, TFAP4, UNC5B, ZNF729,
RPL30, DNAH5, RPS26P11, FZD2, ZFYVE21, NDUFB8, LIPA, GOLGA4, CRTC1, MROH6, HMGN2, ANKRD40, TEC, PPP1R2B, MED22, ZUP1, ZNF22, ZNF518A, TPM3, DZIP3, GMPR, FBRSL1, AKAP6, DEPDC1B, ARNT

Low expression (99):
- CELSR3 (cadherin EGF LAG seven-pass G-type receptor 3)
- ALMS1 (ALMS1 centrosome and basal body associated protein)
- FGFR1OP2 (FGFR1 oncogene partner 2)
- SLC16A6 (solute carrier family 16 member 6)
- ARHGEF40 (Rho guanine nucleotide exchange factor 40)
- NHSL1 (NHS like 1)
- HSP90AA4P (heat shock protein 90 alpha family class A member 4, pseudogene)
- SDCCAG8 (SHH signaling and ciliogenesis regulator SDCCAG8)
- KMT2B (lysine methyltransferase 2B)
- GAS2L1 (growth arrest specific 2 like 1)
- ZNF567 (zinc finger protein 567)
- UBN2 (ubinuclein 2)
- TRIM62 (tripartite motif containing 62)
- TINAGL1 (tubulointerstitial nephritis antigen like 1)
- ELAPOR2 (endosome-lysosome associated apoptosis and autophagy regulator family member 2)
- CYP1A1 (cytochrome P450 family 1 subfamily A member 1)
- GMDS (GDP-mannose 4,6-dehydratase)
- ABHD17C (abhydrolase domain containing 17C, depalmitoylase)
- SAXO6 (stabilizer of axonemal microtubules 6)
- C12orf60 (chromosome 12 open reading frame 60)
- TCIRG1 (T cell immune regulator 1, ATPase H+ transporting V0 subunit a3)
- ADCY9 (adenylate cyclase 9)
- TOMM40L (translocase of outer mitochondrial membrane 40 like)
- SLC43A2 (solute carrier family 43 member 2)
- UQCC6 (ubiquinol-cytochrome c reductase complex assembly factor 6)
- CLCN2 (chloride voltage-gated channel 2)
- TAF1B (TATA-box binding protein associated factor, RNA polymerase I subunit B)
- EYS (EGF-like photoreceptor maintenance factor)
- ETS2 (ETS proto-oncogene 2, transcription factor)
- KMT5C (lysine methyltransferase 5C)
- PHLDA3 (pleckstrin homology like domain family A member 3)
- MARCHF5 (membrane associated ring-CH-type finger 5)
- LRP1 (LDL receptor related protein 1)
- FANCE (FA complementation group E)
- NR1D2 (nuclear receptor subfamily 1 group D member 2)
- APPL2 (adaptor protein, phosphotyrosine interacting with PH domain and leucine zipper 2)
- LEPROTL1 (leptin receptor overlapping transcript like 1)
- CLASP1 (cytoplasmic linker associated protein 1)
- RNF170 (ring finger protein 170)
- ZHX3 (zinc fingers and homeoboxes 3)
- SGK3 (serum/glucocorticoid regulated kinase family member 3)
- SLC25A26 (solute carrier family 25 member 26)
- IGFBP3 (insulin like growth factor binding protein 3)
- TNS2 (tensin 2)
- RNF13 (ring finger protein 13)
- MTUS2 (microtubule associated scaffold protein 2)
- PSMB10 (proteasome 20S subunit beta 10)
- PPP1R15A (protein phosphatase 1 regulatory subunit 15A)
- EPM2AIP1 (EPM2A interacting protein 1)
- ENPP5 (ectonucleotide pyrophosphatase/phosphodiesterase family member 5)
- CKM (creatine kinase, M-type)
- GNAZ (G protein subunit alpha z)
- PLSCR3 (phospholipid scramblase 3)
- FBXL15 (F-box and leucine rich repeat protein 15)
- FBXL20 (F-box and leucine rich repeat protein 20)
- CHN1 (chimerin 1)
- KCTD18 (potassium channel tetramerization domain containing 18)
- SLC49A4 (solute carrier family 49 member 4)
- TAPT1 (transmembrane anterior posterior transformation 1)
- PPP2R2D (protein phosphatase 2 regulatory subunit Bdelta)
- RAP1B (RAP1B, member of RAS oncogene family)
- NFKBIL1 (NFKB inhibitor like 1)
- IFRD1 (interferon related developmental regulator 1)
- KIAA0825 (KIAA0825)
- CYB5D2 (cytochrome b5 domain containing 2)
- CCND3 (cyclin D3)
- CASZ1 (castor zinc finger 1)
- SLC29A2 (solute carrier family 29 member 2)
- VIM (vimentin)
- USP53 (ubiquitin specific peptidase 53)
- RPGR (retinitis pigmentosa GTPase regulator)
- HSPA8 (heat shock protein family A (Hsp70) member 8)
- IFIT3 (interferon induced protein with tetratricopeptide repeats 3)
- KSR2 (kinase suppressor of ras 2)
- ULBP1 (UL16 binding protein 1)
- RPS26 (ribosomal protein S26)
- HSPBAP1 (HSPB1 associated protein 1)
- MACC1 (MET transcriptional regulator MACC1)
- MKRN4P (makorin ring finger protein 4, pseudogene)
- SNX13 (sorting nexin 13)
- CPN1 (carboxypeptidase N subunit 1)
- SNX25 (sorting nexin 25)
- NBEA (neurobeachin)
- SLC67A1 (solute carrier family 67 member 1)
- SLC25A37 (solute carrier family 25 member 37)
- CASP9 (caspase 9)
- PRR36 (proline rich 36)
- MAN2C1 (mannosidase alpha class 2C member 1)
- WASHC3 (WASH complex subunit 3)
- AGPAT4 (1-acylglycerol-3-phosphate O-acyltransferase 4)
- SUCO (SUN domain containing ossification factor)
- ADM (adrenomedullin)
- DEAF1 (DEAF1 transcription factor)
- MADD (MAP kinase activating death domain)
- SERPINE1 (serpin family E member 1)
- PRAF2 (PRA1 domain family member 2)
- CYP4F11 (cytochrome P450 family 4 subfamily F member 11)
- SARDH (sarcosine dehydrogenase)
- KCNK5 (potassium two pore domain channel subfamily K member 5)

Link: https://pubchem.ncbi.nlm.nih.gov/compound/6918670
